Gene list: SH2B2
Species: Homo sapiens
Database: Harmonizome dataset CM4AI KOLF21J CRISPRi Gene Perturbation Atlas
Description: SH2B adaptor protein 2. The protein encoded by this gene is expressed in B lymphocytes and contains pleckstrin homology and src homology 2 (SH2) domains. In Burkitt's lymphoma cell lines, it is tyrosine-phosphorylated in response to B cell receptor stimulation. Because it binds Shc independent of stimulation and Grb2 after stimulation, it appears to play a role in signal transduction from the receptor to the Shc/Grb2 pathway. [provided by RefSeq, Jun 2009] (NCBI Entrez Gene Database, 10603)
Set type: gene perturbation
Association: gene-gene perturbation associations by differential expression of gene A following perturbation of gene B
Measurement: gene expression by RNA-seq

Increased expression (232):
SLC22A11, NXPH3, AKR1C2, TRIM10, CD160, PNMA5, MYBPC3, AZGP1, SIRPB2, SKOR2, FFAR4, BSND, WDR87, KLHL35, WEE2, PLVAP, GJA3, TMPRSS11D, TMPRSS11A, SLC6A19, ENPP3, ABCC9, CLEC12A, PTH2, ESX1,
SIGLEC8, PRSS36, ANKK1, SPDYE11, OC90, MUC22, SLC39A12, LGALS4, HLA-DPA1, HMX3, FAM110D, CRIP1, FABP12, LRG1, XCL1, RSPO3, ASPA, TNIP3, HCRTR2, UNC45B, UBA7, CD68, APOBEC3H, RNF39, FAM3D,
LOC112267897, VSIR, H1-6, ERVW-1, OR10H1, VN1R1, HTRA4, OR9G4, CEACAM8, SLC2A5, PROX2, H3-5, ODAD1, SPEGNB, DPEP2NB, PPIAP39, SPMIP3, RHEX, CIBAR2, IHO1, CLEC20A, DUSP29, SLC49A3, GRAP, GPR37L1,
LY6K, AWAT1, TLR7, CD79A, MAL, NXPE4, ITK, OASL, OR2A7, ERAS, DPF3, GZMM, PRR18, KAT6A, OSTN, SDR16C5, CNTN6, WDR93, ASIC4, SAMD11, EXOC3L1, GJD2, PRR4, FPR1, GPAT2,
TMIGD2, RSAD2, ZSCAN4, HBE1, MOBP, EXTL1, EBLN1, HMGB4, AQP7, GNA15, SLC25A34, IER5L, CD177, NAT2, IL12B, PLA2G4D, DES, ERICH3, SERPINB11, CLRN2, CTAGE1, SLC38A3, ALOXE3, RBM24, IL40,
COL17A1, ASTL, CHRNA6, PRR35, ITGB3, ENTPD3, GFRAL, ADAMDEC1, C2orf66, KAZALD1, PRM1, GPR68, WFDC9, B4GALNT1, AGAP2, ARL13A, TBC1D28, GPBAR1, HEPACAM, TGM7, INVS, CLCNKA, MGP, CASQ1, IL26,
ANKRD2, CGA, LAMB4, RAB7B, GAD2, ITGAM, NWD1, RNASE9, DRC1, RNASE7, EOMES, PASD1, PPP1R27, PRAP1, HARS2, GPR149, ACKR2, NUTM2D, FUT6, PATE2, FGF17, OR11G2, AQP1, ALOX15B, APOL1,
CPSF4, DENND11, SNRPB, YJU2, GPR146, XKR9, LRGUK, BARD1, ATP6V1F, ABO, HSPA1L, DAZAP1, SPG11, PKD1, LGSN, BCL7B, RELB, CNP, DCAKD, ZPR1, CATSPERG, TLCD3B, SLC2A4RG, GBP3, TMEM253,
GPR141, FOXRED1, METTL25, OR56A3, HMBOX1, ICA1L, SELENOT, TMEM164, IL10RB, TMEM69, UBFD1, ITPR3, SMC4, SLC2A13, CYB5R4, CCDC122, CDH18, TRAPPC6B, LRP10, CYP1B1, MIMS2, PNMA1, TMED5, STON1, ATP2A3,
DNAJC30, SPSB4, EFNB2, SPIRE2, TXNIP, NCEH1, ZNF20

Decreased expression (107):
ING1, KCND3, PCP4L1, LAMP5, ACTR3C, CARD9, ACSL5, TMIGD3, C5orf15, SLC2A7, ADPRHL1, AANAT, TTBK1, KCNK4, FGF8, ALDH8A1, SIX1, MYO7A, KMT2D, PLXDC1, SLU7, SOX10, LOC107986837, TMEM100, TRPV6,
F7, SHE, BEST4, PCDHGC3, PCDHGA11, DNAAF19, ZCCHC18, SMIM38, PLCL1, CTSF, HSD11B1, CLEC4A, SLC36A3, SMPD3, ZPBP, ISL1, ADAM7, STYXL2, IGFBP3, MAB21L1, H1-0, PCDHGA1, COX7B2, XPOT, DRD3,
E2F4, MAPK1, SRSF6, FBLN5, LMOD1, PIK3IP1, CBY1, GGH, AMZ1, PHF14, ZNF772, RABGAP1L, MUC3A, SENP8, C1orf53, FAM111B, ATOSA, XRCC4, EAPP, SLC27A6, ZNF703, CLDN20, SNX7, NLK, PHYHD1,
SPATS2, CARMIL3, EXD1, PHF23, NQO2, LHFPL3, ZNF101, RAB39A, SPAG1, MAP1LC3B2, NDUFA12, GPAT3, DEUP1, GOLGA8H, G3BP2, GPR176, CMTM3, SLC25A30, HINT2, ANKLE1, KYAT1, SH2B2, RNF31, RUNDC3A, PPIL2,
SYT7, PSMB9, PTCD2, SYNPO, TULP1, MASP2, FLT4
